# Cell-essential genes in EMT6

Organism: Mus musculus
Source: BioGRID ORCS
Library: mTKO (mouseTKO) (CRISPRn, knockout, Cas9)
Format: Pool, negative selection
Genes scored: 19466
Analysis: BAGEL
Hit criterion: Score.1 (Bayes Factor) > 5.0
Study: Lawson KA (2020), PMID 32968282

Hits (1907):
Tubg1, Nol11, Dtymk, Rack1, Chek1, Nol9, Snrpg, Rps3, Birc5, Cse1l, Tamm41, Polr2l, Pfn1, Ppan, Gtpbp4, Aldoa, Cct3, Utp4, Pcna, Rpl11, Supt16, Bub1b, Vcp, Isg20l2, Yars2,
Smu1, Rpl4, Prpf8, Tcp1, Wdr73, Rrm1, Atad3a, Top3a, Nedd8, Atp6v0c, Bcs1l, Psma2, Sf3a2, Rpl10, Ftsj3, Rpsa, Pcid2, Uba1, Pyroxd1, Haus5, Qars1, Eif6, Banf1, Rac1, Cct8,
Psma6, Ears2, Etf1, Cct4, Psmd1, Nup160, Ddx54, Ncbp1, Mars1, Polr3h, Dbr1, Txnl4a, Psmb1, Oip5, Utp15, Cct7, Ubtf, Rpl8, Mad2l1, Ndrg3, Rabggtb, Pold3, Nup205, Prc1, Dolk,
Rfc5, Hars1, Dhdds, U2af1, Mre11a, Ercc2, Emg1, Srsf1, Ddx10, Topbp1, Eif2s3x, Lrr1, Ncbp2, Gcn1, Rngtt, Magoh, Spc24, Rad51, Rbx1, Ddx55, Phf5a, Cdk7, Xab2, Urb1, Bub3,
Psmb4, Scap, Mtrex, Sod2, Dkc1, Abce1, Prmt1, Mms22l, Tubb5, Efl1, Nol10, Pelp1, Pole2, Polr2h, Krr1, Rab35, Fasn, Slc38a2, Kpnb1, Rps19, Top2a, Sacm1l, Ogdh, Ruvbl2, Exosc7,
Tomm70a, Brf1, Napa, Pnkp, Copa, Cdk1, Naa25, Psmg4, Xpo1, Paics, Eif4a1, Xrn2, Dnm2, Exosc2, Pafah1b1, Hinfp, Mybbp1a, Mrpl12, Copb1, Hmgcs1, Naa15, Wdr33, Nip7, Erh, Prelid1,
Cct2, Rangap1, Gpn3, Zfp407, Hspa5, Kars1, Rpl23, Polg2, Rpl7a, Eef1a1, Ggps1, Pwp2, Bud31, Ints11, Exosc5, Mphosph10, Atp6v1a, Rad9a, Tsen54, Wdr82, Eif2ak4, Umps, Heatr1, Nup85, Skic8,
Aqr, Ubl5, Ccnk, Atp6v1e1, Eif3g, G6pdx, Rfc3, Rpl19, Cenpm, Fars2, Dclre1b, Pes1, Wdr75, Gps1, Polr3a, Rpa1, Wdr5, Mcm7, Rpl13, Atp6v1b2, Lsm7, Atp2a2, Rpl10a, Ndc80, Rps14,
Gnb1l, Mocs3, Rpe, Rps11, Ppp1cb, Nol6, Cebpz, Hnrnpu, Tti2, Exosc4, Ints4, Adsl, Hspa9, Ube2i, Fen1, Tma16, Gnl3, Alg1, Sdad1, Polr2i, Slc7a6, Pnpt1, Yars1, Nle1, Snapc5,
Slc3a2, U2af2, Ciao2b, Oxsm, Eif3i, Cct5, Taf13, Actl6a, Rpia, Atp1a1, Gpn1, Dcaf1, Nudt21, Alg2, Tbl3, Chordc1, Ufd1, Gtf2h2, Naa20, Psmb7, Tango6, Med14, Ssu72, Cpsf2, Psmb6,
Kif4, Snrnp200, Hus1, Polr1d, Cdc45, Dars1, Psmd6, Ube2n, Gmppb, Sf3b5, Racgap1, Ap2s1, Fcf1, Cenpp, Dync1h1, Dars2, Bysl, Ncapd2, Dohh, Rps16, Polr3c, Eif5a, Preb, Eif5, Tfrc,
Ddx49, Snrpe, Spc25, Fbl, Dctn5, Pgd, Psmd13, Mak16, Txn1, Med20, Polr1c, Iscu, Nubp1, Copb2, Rsl24d1, Rps5, Cdk9, Bms1, Sf1, Anapc11, Prpf38b, Sf3a3, Dcaf13, Cpsf1, Eif2b2,
Cenpn, Tbca, Numa1, Ppp1r8, Rpl14, Psma4, Mcm6, Armc7, Dph5, Arcn1, Nat10, Cops4, Sart3, Sec61a1, Aars1, Psmc5, Thg1l, Rrp7a, Toe1, Eif3f, Dtl, Wdr18, Bccip, Cad, Psmc6,
Eif2b3, Prpf4, Dctn6, Rps21, Ahctf1, Cox20, Sfi1, Ran, Smc4, Uxt, Sf3a1, Cdc37, Ctps1, Hemk2, Wars2, Nop58, Copz1, Cnot3, Mtor, Vhl, Rnf20, Atp6v1g1, Naca, Csnk2b, Psmd3,
Psmc1, Eif3m, Arf6, Actr6, Alg11, Dis3, Rpl18a, Ppil4, Utp3, Kat8, Dut, Ss18l2, Psma3, Wdr12, Abt1, Cenpw, Psma1, Cdc73, Exosc8, Mettl16, Pmpcb, Ttk, Ddx18, Ngdn, Sde2,
Hspd1, Psmb2, Gins3, Pgk1, Clp1, Imp3, Actr10, Mars2, Thoc2, Ctr9, Smc2, Mms19, Coasy, Mrps30, Trappc5, Eftud2, Lipt1, Lamtor2, Gins2, Utp18, Psma5, Utp6, Prpf38a, Lsm2, Gmps,
Vps25, Gtf2h3, Rcl1, Myc, Arl2, Slc7a1, Tbcb, Rrs1, Lonp1, Ppwd1, Ddx20, Cinp, Hsd17b10, Urod, Prpf19, Rpain, Trappc1, Rfc2, Prim2, Nup214, Dhx9, Exosc9, Prelid3b, Nup43, Plrg1,
Tomm40, Ak6, Snrpb, Anapc1, Wdr7, Eef2, Nploc4, Srbd1, Rtf2, Prmt5, Gtf2a2, Hyou1, Gnl2, Rad1, Prim1, Lsm10, Rps2, Rpp21, Timm17a, Polr3b, Cdipt, Nop14, Tex10, Kri1, Ndufab1,
Nars2, Mepce, Mvd, Tsr1, Rpl13a, Sys1, Arfrp1, Rae1, Crnkl1, Mcm4, Qrsl1, Polr2c, Sod1, Ddx59, Nifk, Rpl28, Nae1, Psmc3, Ppil2, Mrto4, Uso1, Txnl4b, Smc3, Ddx24, Haus1,
Pole, Dnaaf10, Snrnp25, Eif4a3, Gemin4, Ddx3x, Letm1, Tsr2, Ssrp1, Kctd10, Rps29, Snrpa, Ruvbl1, Dhx15, Cfap298, Rnasek, Wdr3, Ndor1, Psma7, Chmp4b, Nop2, Haus7, Thap12, Ercc3, Chaf1b,
Myh9, Polr1a, Ppp2ca, Mrpl57, Rpl35a, Ebna1bp2, Eif2s1, Dnajc13, Polr1g, Phb1, Srp9, Vps29, Dhps, Zfp830, Mtg2, Hjurp, Uqcrfs1, Rpp38, Ankle2, Rfc4, Sec13, Haus6, Isy1, Cdc16, Hdac3,
Hnrnpk, Wdr43, Dhx33, Eif3c, Nelfb, Supv3l1, Mvk, Tubgcp4, Tonsl, Ykt6, Snrpd2, Igbp1, Anapc4, Gatb, Bard1, Romo1, Atp5f1b, Gtf2h1, Snrnp40, Tinf2, Wdr74, Elp6, Mecr, Ppp1r12a, Seh1l,
Polr3k, Aamp, Tsg101, Stx5a, Rps9, Rnf31, Yju2, Atp5f1a, Hscb, Mettl14, Mdm2, Utp23, Nxf1, Rbbp6, Zbtb8os, Ddx56, Dpagt1, Pola2, Vps35, Rbbp5, Terf2, Iars1, Rpl23a, Elp1, Aasdhppt,
Sf3b4, Pop7, Tln1, Hars2, Grwd1, Thoc3, Psmd4, Dph6, Copg1, Ppp4c, Dimt1, Mrps2, Ints14, Dnajc17, Ttc27, Cox4i1, Gtf3c5, Pelo, Tut1, Uba2, Snrpd1, Pars2, Lage3, Plk1, Ppa1,
Rpn1, Slc25a3, Sars1, Trmt112, Rps20, Rcc1, Stag1, Traip, Msto1, Ecd, Polr2f, Sf3b6, Dhodh, Polr2e, Dad1, Ttf1, Rad17, Mrpl20, Capzb, Rpl12, Polr1h, Uba3, Slc7a5, Wdr77, Lipt2,
Cops6, Ahcy, Ciao1, Ctnnbl1, Polr2g, Triap1, Gins4, Tbcd, LTO1, Dlst, Rpl27a, Ccnb1, Hcfc1, Elp5, Clns1a, Srp14, Ccnb2, Rbck1, Med11, Cfap20, Pop4, Dnm1l, Timm50, Ap2m1, Wee1,
Psmg3, Timm44, Polr2j, Pdcd11, Aurka, Gtf2b, Gart, Pggt1b, Nuf2, Lsm11, Bud23, Pak1ip1, Psmd14, Rpl31, Taf5, Psmd11, Las1l, Rpusd4, Sap30bp, Gapdh, Hnrnpl, Trmt10c, Phb2, Ect2, Eif2b5,
Atp6v0b, Shq1, Rbbp4, Mis18a, Rps13, Psmd8, Scfd1, Traf6, Nop53, Map3k7, Rrp12, Cops3, Snrnp70, Mcat, Cenpi, Itgav, Sae1, Gpn2, Csnk1a1, Cdc5l, Polr1e, Fau, Tars1, Smc1a, Acaca,
Nsl1, Mrpl38, Dhx35, Rpf2, Rbm22, Wdr25, Espl1, Anapc5, Mrpl44, Nrf1, Rrp36, Noc3l, Pold1, Sbds, Atic, Ppat, Brix1, Mtpap, Ddx51, Armc5, Hira, Ipo11, Dmxl1, H2az1, Kdsr,
Elp4, Ddx21, Kif23, Ddb1, Mastl, Supt5, Med22, Rnmt, Huwe1, Cenatac, Ubxn2a, Npat, Bop1, Thoc5, Elac2, Psmd12, Ddx5, Yrdc, Cnot11, Wdr1, Paf1, Ddx47, Yeats4, Cops5, Snapc4,
Impdh2, Iars2, Cflar, Ctcf, Mrps11, Dynlrb1, Fnta, C1d, Wdr55, Ctdp1, Kif11, Metap1, Sp140l2, Taf10, Mettl3, Samm50, Mcm2, Srp68, Pold2, Trmt61a, Lsg1, Imp4, Med12, Snrpd3, Heatr3,
Rptor, Snapc3, Tufm, Fh1, Ptpn11, Nubp2, Dhx16, Aurkb, Glrx5, Trmt5, Ncapg, Dmap1, Mrps14, Vars2, Rpl7, Eif2b1, Cdc27, Supt6, Nop9, Cenpe, Lars1, Rad21, Dnaja3, Mrpl4, Ccna2,
Alg14, Exosc3, Snw1, Wdr36, Timm22, Knl1, Trappc4, Rpl27, Nup93, Vps39, Tfb1m, Cpsf6, D8Ertd738e, Rbmx2, Cstf1, Pomp, Cpsf3, Eif3d, Cript, Tnpo1, Eif4e, Vps11, Slc25a19, Mrpl47, Atp6ap1,
Nup107, Thap11, Rbm39, Osgep, Ncapg2, Atp5f1d, Zcchc9, Rbm25, Aars2, Zfp207, Nhp2, Skp1, Rcc1l, Ythdc1, Vmp1, Pmvk, Atp6v0d1, Nus1, Virma, Taf1c, Mcm5, Dnttip2, Ipo13, Tbce, Cyc1,
Pfdn2, Cdc123, Farsa, Mphosph6, Vps18, 43715, Urm1, Exosc10, Taf1a, Timeless, Fntb, Psmd7, Sf3b3, Supt4a, Sdhd, Fxn, Gls, Polr1b, Zpr1, Nfyc, Trnt1, Zfp622, Cdin1, Rpp30, Rpf1,
Vrk1, Dnajc2, Wrap53, Yae1d1, Eral1, Dscc1, Rsl1d1, Cars1, Med17, Eif3b, Cenpo, Cenpa, Lias, Fdx2, Nmd3, Actb, Ctu2, Smc6, Rrn3, Uhrf1, Cars2, Pkm, Mthfd1, Tefm, Lyrm4,
Cog1, Rrp1, Rpap2, Trappc11, Mrpl43, Cox6c, Sepsecs, Rab7, Dld, Farsb, Psmb3, Snupn, Orc5, Zbtb35, Pgam1, Spcs3, Aco2, Rps26, Eif1ad, Arih1, Taf11, Rpl24, Cpsf4, Snapc1, Rpl7l1,
Rnaseh2b, Prorp, Haus4, Rpl37a, Nup62, Mcrs1, Fdxr, Mis18bp1, Orc6, Cnot10, Lsm3, Cept1, Cenpl, Uqcr10, Gemin6, Polg, Rpl38, Prpf31, Nars1, Gnl3l, Nsun4, Mrpl52, Rps4x, Vps4b, Utp20,
Mrpl46, Polr2d, Rtf1, Dnlz, Lars2, Ppie, Xrcc3, Nsf, Polr3d, Rtel1, Rabggta, Rrp9, Sem1, Atp5f1e, Puf60, Slc1a5, Fbxo5, Vps13d, Noc2l, Ints2, Psmc4, Guk1, Gspt1, Mrpl45, Ccnh,
Pabpn1, Sdhb, Cactin, Rpa3, Wdr46, Rragc, Lsm4, Tmem258, Srrm1, Ldha, Arhgef7, Trmt6, Eprs1, Dph2, Ddx1, Mcm3, Eapp, Ccdc137, Pwp1, Psmc2, Mrpl23, Polr3e, Rpa2, Rrm2, Psmg2,
Isca2, Vac14, Pop5, Cdc26, Ints1, Rtcb, Pno1, Upf2, Smg5, Rps8, Dsn1, Gpkow, Pdcd7, Exoc3, Ddx41, Tada2a, Luc7l3, Ppa2, Brf2, Slc35b1, Cenpu, Pmf1, Nup155, Trmu, Hypk,
Wdr83, Ppp1r7, Osbp, Rnaseh2c, Mrps12, Slc25a26, Ska3, Nfs1, Kin, Mat2a, Snf8, Med8, Gtf3c3, Tpi1, Taf6, Nudc, Atr, Ska2, Ercc6l, Srcap, Tyms, Parn, Vma22, Twnk, Prpf6,
Cnot1, Gins1, Pgs1, Naa50, Ccdc86, Rbm19, Sympk, Cdk12, Gclc, Ube2m, Mrpl41, Taf2, Spdl1, Rps25, Nkap, Ltv1, Gars1, Tardbp, Uqcrq, Mcm10, Cog3, Polrmt, Ints9, Uba5, Bub1,
Gak, Chmp6, Kti12, Isca1, Sec63, Bora, Sbno1, Slu7, Snip1, Taf3, Rplp1, Cstf2, Pam16, Mis12, Znhit2, Oxa1l, Rnf40, Ddx11, Dcps, Rps15a, Ccnq, Rpp25l, Rpp14, Ints6, Mrpl36,
Pgm3, Dhx8, Ncaph2, Upf1, Rft1, Ttc4, Odr4, Ticrr, Pmpca, Ppp1r11, Ufl1, Eif2s2, Wbp11, Pik3r4, Rps7, Ppil1, Rpl17, Ciao3, Yeats2, Usp39, Cmtr1, Mdn1, Kdm8, Terf1, Ythdf2,
Zc3h8, Uqcc1, Pop1, Tsen15, Lsm5, Nucleolin, Adat2, Clasrp, Actr2, Mbtps1, Ddx19a, Surf6, Rnaseh2a, Tsen34, Grpel1, Znhit6, Atm, Gfm1, Strip1, Nedd1, Rpl22l1, Naf1, Dhx37, Vps41, Smc5,
Flcn, Srp72, Bcas2, Polr2b, Tubgcp2, Rpp40, Telo2, Haus2, Sf3b1, Ikbkg, Dr1, Tars2, Chmp7, Rbmxl1, Atp6v1f, Clptm1, Nudcd3, Kansl1, Smarca5, Dhfr, Mrps25, Rps19bp1, Vars1, Gtf3c4, Psmd2,
Polr1f, Setd1a, Med18, Kansl3, Trappc3, Lin54, Cltc, Rad51d, Ptpa, Ankrd49, Mrpl51, Orc1, Setd2, Srrt, Hmgcr, Mrpl39, Acly, Idh3a, Mrps18b, Cdc42, Sec22b, Srpra, Spout1, Duxf3, Mrps21,
Rps12, Top1, Nxt1, Incenp, Fam50a, Mrpl17, Ptar1, Nsmce3, Pnn, Elavl1, Get3, Tsfm, Tbp, Hnrnpc, Riok1, Ddx17, Nob1, Ess2, Ints13, Get1, Rraga, Ckap5, Timm29, Eif2b4, Cdc6,
Psmg1, Hspa14, Med6, Anapc2, Rars1, Bod1l, Coa7, Ska1, Tomm22, Utp11, Mrpl11, E4f1, Cdc23, Elp2, Cops2, Cog6, Rpl18, Chtf8, Mrps24, Ttc1, Mrps18c, Haus3, Donson, Nom1, Rpl37,
Sptlc2, Rpn2, Nvl, Med4, Nbn, Idi1, Rps28, Atp6v1h, Orc4, Afg2a, Ccnc, Mrps27, Gtf3a, Zbtb11, Ints7, Adar, Vps72, Rpl30, Mmachc, Tiprl, Strap, Brap, Ufc1, Tmem41b, Nutf2,
Eif3e, Tgs1, Trappc8, Atrip, Taf12, Lin52, Ppp6c, Dusp12, Ncaph, Uqcrc2, Ndufb9, Trub2, Thoc1, Trir, Arpc4, Cwc15, Nsmce1, Palb2, Nup54, Vps33a, Nop10, Fam98b, Snrpa1, Mrps5, Gosr2,
Dph1, Med31, Grb2, Drap1, Atpaf2, Cog7, Dnajc8, Mrps22, Ddx27, Nsun5, Traf2, Tsen2, Snap23, Hgs, Smndc1, Rint1, Banp, Mrpl49, Pdrg1, Sp140, Nol12, Ints3, Prkrip1, Sf3b2, Rnf113a1,
Ugt1a1, Metap2, Mrps16, Trpm7, Atp6v0e, Dux, Ddx39b, Sdhaf2, Mrpl13, Rnaseh1, Cul2, Azin1, Pcyt2, Cstf3, Dnaaf5, Rpl34, Pprc1, Lsm8, Cul3, Ptcd1, Sars2, Ufm1, Gtf2f2, Rad51c, Mob4,
Rpl32, Sdhc, Mrps18a, Eef1e1, Rpl35, Rrp15, Glrx3, Ddx52, Anln, Prpf18, Htatsf1, Mcmbp, Mrpl48, Ipo7, Tmx2, Stil, Btf3, Tkt, Ndufb10, Tnfaip3, Rfc1, Mipep, Iba57, Mogs, Nup153,
Mrpl15, Gar1, Gemin7, Pfdn6, Sprtn, Crls1, Zfp574, Wnk1, Zwint, Polr3f, Phax, Sptlc1, Rtraf, Ssbp1, Srek1, Fignl1, Pfdn5, Mrpl42, Mrpl37, Anapc15, Kif18b, Man1a2, Atp5pb, Gcsh, Rpap1,
Mrps6, Gtf2e2, Tab2, Rps17, Cenph, Mybl2, Itgb1, Nelfe, Lin9, Ccdc12, Fermt2, Leo1, Npm1, Mrpl35, Cox11, Cap1, Pabpc1, Lamtor1, Mrpl34, Cox19, Rbm33, Uqcrc1, Tfdp1, Gtf3c1, Chp1,
Phf23, Wars1, Elof1, Spring1, Pi4kb, Esf1, Srsf2, Mrpl3, Mrpl10, Kdelr2, Timm23, Adat3, Mesd, Atp6v1c1, Abcb7, Uri1, BC005624, Kif20b, Cog5, Exoc7, Tbk1, Thoc7, Mrps15, Mims1, Rad50,
Efr3a, Nup88, Ola1, Atp5pf, Cds2, Fsaf1, Zmat5, Uqcc2, Ranbp1, Rbfox2, Ell, Recql4, Mtg1, Ranbp3, Txn2, Asap1, Xrcc2, Nop16, Brat1, Bloc1s3, Snapc2, Mrpl40, Sharpin, Nop56, Cdc20,
Rpl6, Brca2, Nsfl1c, Slc35a1, Pigs, Elob, Gmnn, Fam32a, Znhit1, Uqcrb, Sfpq, Tcof1, Dync1i2, Mrpl27, Alyref, Dgcr8, Lig3, Sdha, Suds3, Med10, Txndc17, Mfn2, Pdcd5, Ipo9, Mtrr,
Mrps34, Gml, Vps16, Cdc7, Skp2, Mrps26, Pi4ka, Zzz3, Atp5f1c, Mrgprf, Pisd, Wac, Cox15, Gtf3c2, Lamtor4, Dctn4, Urb2, Atp5po, Hsd17b12, Nampt, Dhx38, Taf1b, Snu13, Gfpt1, Nelfa,
Taf1d, Rpl26, Atp1b3, Pfas, Exosc1, Sp140l1, Ddx28, Get4, Ppp1r10, Atp6v1d, Cdca8, Gpx4, Nsa2, Sp110, Rplp0, Acd, Rps27, Fkbpl, Rnpc3, Nup188, Esco2, Med7, Nup133, Gatc, Ik,
Ankrd40, Eaf1, Sco1, Slc25a51, Rprd2, Larp4, Hapstr1, Klf16, Mrpl33, Ilk, Mpdu1, Tmed2, Ogt, Dctn2, Xrn1, Hspa8, Mlst8, Ddost, Gle1, Unc45a, Eny2, Rps27a, Gpaa1, Gbf1, Zmat2,
Ankrd11, Yy1, Med21, Mcl1, Bap1, Syf2, Zcchc8, Kif20a, Slc39a10, Zwilch, Actr8, Dap3, Tprkb, Cwc25, Acap2, Cul1, Eef1g, Mrps10, Gtf2h4, Ufsp2, Mrpl18, Spcs2, Glmn, Actr3, Hlcs,
Fcho2, Bdp1, Ice1, Txnrd1, Rabif, Mrps7, Tfb2m, Ncapd3, Med26, Snrnp35, Stk11, Eefsec, Pcbp2, Tpt1, Sephs2, Srsf3, Aurkaip1, Cdan1, Ttc14, Ubr4, Fip1l1, Nsmce4a, Kansl2, Srsf7, Wdr48,
Dna2, Ints8, Rbm14, Naa30, Pgls, Nfyb, Rpl5, Akirin2, Mrpl55, Mroh2a, H2bc18, Cox5a, Usp37, Coa3, Timm13, Mrpl16, Ptcd3, Kat5, Mgat1, Dnaja1, Ndufa1, Mrpl24, Noc4l, Eif5b, Anapc13,
Ndufb11, Rbm17, Ipo5, Usp36, Ugp2, Usp9x, Pus7, Cenpk, Coa5, Mau2, Tpcn2, Fus, Srsf10, Eif4g2, Gadd45gip1, Lamtor3, Tada3, Nol7, Tnpo3, Rpl36a, Kntc1, Paxip1, Eloc, Bloc1s2, Nolc1,
Tgif1, Hsp90b1, Rps3a1, Fosl1, Wdr70, Mnat1, Orc3, Yju2b, Ppp4r2, Ddx42, Xylt2, Dctn3, Wdr97, Sfswap, Nadk2, Rbm15, Tipin, Cdk10, Mcm3ap, Ccdc174, Parg, Kmt5a, Snrpf, Pdhb, Nufip1,
Snrnp27, Tubgcp3, Aen, Rpap3, Tpr, Prune1, Mrpl14, Llph, Aatf, Arpc2, Brd8, Vbp1, Tfip11, Ndufs3, Tdpoz3, Golt1b, Atp6ap2, Tbc1d10b, Gpi1, Naprt, Ccnt1, Tecr, Wtap, Ndufv1, Mtr,
Ddi2, Cfdp1, Cops8, Ndufa2, Alg9, Rev3l, Mzt1, Mrpl53, Kcmf1, Elp3, Lemd2, Ehmt1, Cnot8, Rps15, Rpl3, Arglu1, Atp5me, Cirsr, Pkmyt1, Rars2, Eif4b, Rps18, Fam131c, Alg12, Ptma,
Adss2, Sin3a, Max, Sec16a, Mrpl32, Cox10, Ep400, Uspl1, Cdk5rap3, Sap18, Dnajc9, Iws1, Thap1, Mad2l2, Tead1, Rbm42, Dnajc11, Gtf2f1, Foxm1, Tti1, Eif3h, Cip2a, Mrpl19, Pola1, Atp5mf,
Xrcc6, Cwc27, Crcp, Rheb, Kpna2, Necap2, 43719, Glul, Gabpa, Gm9887, Gm20939, Mrpl30, Mmadhc, Zc3h18, Dph3, Ndufaf3, Slc52a2, Pdcd6ip, Usp5, Srfbp1, Tomm7, Gfer, Mterf3, Mrpl54, Sbpl,
Rbm7, Med27, Trappc13, Chtf18, Commd5, Bloc1s1, Ranbp2, Gpr61, Cmpk1, Fadd, Mrpl21, Fastkd5, Leng1, Fancg, Mterf4, Oser1, Dda1, Vma12, Trpv2, Mrgprd, Itgb5, Khdrbs1, Taf4, Ppp1r15b, Rps10,
Sptssa, Ddx6, Ssb, Hexim1, Nelfcd, Chmp3, Ddx46, Ndufs7, Cycs, Rnps1, Pkn2, Vps52, Cherp, Caml, Gtf2e1, Tfam, Mrps35, Rab2a, Coa6, Gemin8, Chchd4, Arih2, Casp8ap2, Suco, Ndufs2,
Ndufa13, Rsbn1, Smg6, Atf4, Pet100, Firrm, Eef1b2, Zeb2, Dctpp1, Mcph1, Chmp2a, Pik3c3, Ppm1f, Zfp998, Egln1, Rmi1, Msl1, Malsu1, Wdr24, Dcp1a, Emc1, Commd2, Ddx31, Recql5, Cd2bp2,
Znhit3, Leng8, Ap1m1, Gtse1, Pom121, Eif3l, Brca1, Asf1a, Foxred1, Ubl4b, Prpf3, Tent4b, Rad54l, Cdk11b, Eme1, Dpm3, Naa10, 2510009E07Rik, Rnf8, Vdac2, Csk, Prpf40a, Snrpc, Mtx1, Mroh1,
Eif3j1, Npm3, Fbxw11, Pcf11, Srp19, Vma21, Wbp4

Cells: EMT6 (Mammary Gland Tumor Cell Line)
Setup: Timecourse, 19 Days
Phenotype: cell proliferation
